Crig Phagocytic Cirrhosis Ascites GSE79833 1
Homo sapiens, Enrichr library RNAseq Automatic GEO Signatures Human

Study: GSE79833
Set type: genes differentially expressed between conditions of a GEO RNA-seq study

Up-regulated or higher (250):
A2M, AC240274.1, ACAT1, ACBD5, ACP2, ACVR1, ADAM9, ADH5, ADORA3, AIDA, AIFM1, AKIP1, AKR1A1, ALAS1, ALDH1A1, ALDH9A1, ALG2, AMACR, ANK2, ANKH, ANKMY2, AP2A2, APOC1, APOE, ARL2,
ARL6IP1, ATP11C, ATP6AP2, BCAP31, BDH2, BTD, C1orf54, C1QA, C1QB, C1QC, C2, CBR1, CCDC47, CCND1, CD163, CD276, CD4, CD59, CD68, CD81, CD84, CDCA7L, CELSR1, CFAP97, CHID1,
CKAP5, CLIC2, CNRIP1, COPRS, COQ2, CPM, CPT2, CREG1, CRK, CRYL1, CSRP1, CTSB, CTSL, CTSZ, CTTNBP2NL, CYB561, CYBRD1, CYFIP1, DCAF6, DDRGK1, DISP1, DMAC1, DNASE2, ECM1, EDA,
EEF2K, ENPP4, EPAS1, EPHX1, EPS15, EPS8, EXOC6B, FAABTP, FBLN5, FCHO2, FEZ2, FMNL2, FOLR2, FRMD4A, FSCN1, FTL, GAL3ST4, GALC, GBA1, GGTA1P, GIPC1, GLA, GLB1, GLMP, GNG10,
GPR137B, GPR34, GRAMD4, H2AC16, H2AC17, H2AX, H3C7, H4C1, HADH, HAVCR2, HFE, HMOX1, HOXB7, HSD17B12, HSPB1, HTATIP2, ICA1, ICMT, IFNAR1, IGSF8, ITGB5, ITPRIPL2, JKAMP, KCNJ5-AS1, KIFAP3,
LAMP1, LAMP2, LHFPL2, LMNA, LYVE1, LZTS2, MAF, MAN1C1, MAP7, MAPK13, MARCO, MCOLN1, ME1, MESD, MGME1, MIPEP, MME, MMP14, MORN2, MPC2, MPZL1, MRAS, MRO, MS4A4A, MTSS1,
NBPF1, NCK1, NECAP2, NFE2L1, NHLRC3, NPL, NR1H3, NRP1, OLFML2B, P4HA1, PAPSS2, PARP1, PCBD1, PDCD1LG2, PDZD11, PEBP1, PEPD, PGBD1, PLA2G15, PLEKHA2, PLOD1, PLXND1, POGLUT3, PON2, PRCP,
PRDX1, PRKACB, PRNP, PROS1, PSEN2, PSMB5, PSMC2, PTMS, PTPRN2, RALBP1, RDX, RETSAT, RMDN3, RNASE1, RND3, RP11-111K18.1, RRAGD, S1PR1, SAMD4A, SCARB1, SCARB2, SCPEP1, SDC3, SEPHS2, SEPTIN11,
SEPTIN8, SGPP1, SLC17A5, SLC1A3, SLC2A5, SLC31A1, SLC37A4, SLC46A1, SLCO2B1, SMIM30, SMPDL3A, SMS, SNX6, SOCS6, SOD1, SPPL2A, ST6GAL1, STAU1, STEAP3, STOM, STRADB, STX12, SUCNR1, TCAF1, TDRKH,
THEM6, TIPE3, TK1, TM2D2, TM7SF3, TMBIM1, TMEM117, TMEM245, TMEM37, TMEM51, TMEM86A, TMEM87B, TNS3, TREM2, TRIM47, TSPAN4, TWF1, UGCG, VEGFB, VSIG4, VWA5A, WI2-1896O14.1, YWHAH, ZKSCAN4, ZMPSTE24

Down-regulated or lower (249):
ABTB3, AC005517.3, ACAP1, ADAM12, ADAM19, ADAM8, ADAMTS5, ADGRE3, ADGRG3, ADORA2B, AGTPBP1, AKAP13, AKNA, AL365273.1, ALPK2, AMPD3, ANKLE1, APOBR, ARAP3, AREG, ARHGAP24, ARHGAP29, ASB2, ASGR2, ATP2A3,
BANP, CALM2P2, CAMK2D, CARD16, CASP1, CATIP, CATSPERG, CBLN2, CCDC85C, CCDC88C, CCR2, CCR9, CCSER1, CD1C, CD1D, CD300E, CD300LB, CD300LD, CD52, CD6, CDC42EP3, CHD1, CHST2, CLEC17A, CLEC4D,
CLEC4E, CLEC5A, CLEC6A, CLSTN3, CLU, CMTM4, CPNE5, CREB5, CSF3R, CTB-134H23.3, CX3CR1, CYB561A3, DENND6B, DGAT2, DGKD, DNAJB13, DPY19L3, DSG3, DYNLT4, EEF1DP3, EPHA1, ERICH1, ERN1, ERV3-1, F5,
FAAH, FADS6, FAM117A, FCAR, FOSL2, FRY, FSTL3, FYN, GAPT, GDPD5, GLT1D1, GPAT3, HAL, HCAR2, HCAR3, HDAC4, HRH2, HSH2D, ICAM3, INSIG1, IPCEF1, IRAK3, ITIH1, ITIH3, JMJD1C,
JMJD6, KBTBD11, KCNA3, KCNJ15, KCNMB1, KCTD15, KDM7A, KLK4, KSR1, LDLR, LEKR1, LILRA1, LMTK2, LRRK2, LSP1, LYZ, MARCKSL1, MCEMP1, MDM4, MED13L, MEFV, MGAM, MICAL2, MMP25, MPP3,
MPP7, MPZL3, MSI2, MSRB3, MTMR11, MTO1, MXD1, MYCL, NAMPT, NAMPTP1, NAPSB, NBPF10, NDRG2, NFE2, NIBAN3, NLRP1, NLRP12, NR1I3, NRG1, NRGN, NUP210, ORAI2, P2RX1, P2RY8, PADI4,
PATL2, PCDH11Y, PDE6H, PDLIM4, PELI2, PID1, PIP5K1B, PLAC8, PLCB1, PLD4, PPIF, PPP1R16B, PPP1R27, PRDM5, PRKCE, PRKCZ, PTK2B, PTPRE, QTGAL, RAB11FIP1, RAB11FIP4, RAB37, RAB44, RASSF5, RBKS,
RBMS1P1, REV3L, RIN1, RIPOR2, RP1-229K20.5, RP11-288H12.3, RP11-2H8.4, RP11-44F14.1, RP11-458D21.5, RP11-65E22.2, RPL7P32, RRN3P2, RUFY4, S100A12, S1PR3, S1PR4, SECISBP2, SELL, SEMA4D, SH3D19, SIPA1L1, SLC15A1, SLC20A1, SLC22A4, SLC24A4,
SLC25A37, SLC36A4, SLC9A7P1, SLCO4C1, SMAD3, SMARCD3, SPECC1L-ADORA2A, SPN, SPNS3, SPOCK1, SREBF2, SRGAP1, ST20, STARD5, STEAP4, STK17B, SVIL, SYTL1, TBL1X, TENM1, TET2, THBS4, TKFC, TLDC2, TMEM138,
TMEM154, TMEM170B, TNFSF14, TOP1MT, TOX, TRABD2A, TRAF1, TRAF3IP3, TREML2, TREML4, TRERF1, TRIM7, TSPOAP1, TTC21A, TUBA4A, UPP1, USP3, VCAN, VIPR1, VNN3P, VSIR, XXBAC-BPG111L9.8, YTHDC1, ZNF697
